Gene list: Up-regulated Genes In iPSCs From HD Patients Vs Control PMID30713489
Species: Homo sapiens
Database: Enrichr library HDSigDB Human 2021
Study: PMID:30713489
Set type: gene signatures collected for Huntington's disease research
Resource: https://www.hdinhd.org/

Genes (74):
ACSM3 AGAP1 ALG10 ALG10B ARHGAP8 ATP10B ATP12A ATP8B3 BBS2 C3 CCDC162P CDC42EP5 CEP112 DBX2 EFCAB3 ELAVL4 FAM107A GRTP1 HSH2D HTR7 IFIH1 IRF2 MARS2 MEIOB MT-ND3
NANOG NANOGP1 NANOGP8 NDFIP1 NOXA1 OOEP OTOGL PARP12 PI15 PIK3R1 PITRM1 PLCB1 POU6F2 PRKN RDM1 RFTN2 RUMY1 RUMY2 RUMY3 RUMY4 SMIM24 TAS2R19 TAS2R20 TAS2R30 TAS2R31
TAS2R33 TAS2R36 TAS2R43 TAS2R45 TAS2R46 TAS2R50 TMEM132C TMEM220 TRIM69 TRPV4 VLDLR WDR72 XDH XRRA1 ZC3H6 ZFHX4 ZFP30 ZNF107 ZNF208 ZNF729 ZNF880 ZNF91 ZNF99 ZP3
